Organism: Homo sapiens
Source: Enrichr library LINCS L1000 Chem Pert
Set type: genes differentially expressed after treatment with a drug or compound
Resource: https://clue.io/

Up-regulated or higher (41):
ACAT1, AHNAK2, APLP2, CCN2, CD59, CGA, CLDN10, CLU, COL3A1, CTSB, DSP, FOLR1, FOXC1, HAL, HTATIP2, IFITM1, IGF2BP3, IGFBP5, IGFBP7, KIF14, KRT17, KRT5, MET, MMP9, PCP4,
PHACTR2, PNMA1, POSTN, QPCT, S100A2, SAP30, SAT1, SKAP2, SLC22A4, SLC27A2, SPAG4, TBXA2R, TFPI, TIMP1, TM4SF1, TXNIP

Down-regulated or lower (44):
ADGRL2 ADH1B AKAP12 AKR1C3 APOD ASS1 BID BTG3 CA12 CCNE2 CD36 CFI CHRDL1 CLIC5 CNN3 CYP4B1 DCN DEPTOR DUSP10 EFS EXOSC4 FBLN1 FJX1 MEIS2 MMP3
MTUS1 MYBPC2 MYL11 MYRF NAT1 NEDD9 NQO1 NXN PTN RNF144A RTN2 SCGB2A1 SHB SPON1 TBC1D9 TBX2 TNNC2 XIST ZDHHC6

Set: LJP006 MCF10A 3H-sirolimus-0.37
